Organism: Homo sapiens
Source: Harmonizome dataset CMAP Signatures of Differentially Expressed Genes for Small Molecules
Set type: small molecule perturbation
Association: gene-small molecule associations by differential expression of gene following small molecule perturbation
Measurement: gene expression by microarray

Increased expression (99):
- WDR19 (WD repeat domain 19)
- TRAFD1 (TRAF-type zinc finger domain containing 1)
- RGCC (regulator of cell cycle)
- PAIP2B (poly(A) binding protein interacting protein 2B)
- OTULINL (OTU deubiquitinase with linear linkage specificity like)
- RAI2 (retinoic acid induced 2)
- CEP112 (centrosomal protein 112)
- ZNF204P (zinc finger protein 204, pseudogene)
- SAT1 (spermidine/spermine N1-acetyltransferase 1)
- DUSP10 (dual specificity phosphatase 10)
- BBS9 (Bardet-Biedl syndrome 9)
- GLDC (glycine decarboxylase)
- DOCK4 (dedicator of cytokinesis 4)
- ITM2C (integral membrane protein 2C)
- ARMCX2 (armadillo repeat containing X-linked 2)
- NEAT1 (nuclear paraspeckle assembly transcript 1)
- GRK5 (G protein-coupled receptor kinase 5)
- DLX2 (distal-less homeobox 2)
- SLC30A3 (solute carrier family 30 member 3)
- KIAA0513 (KIAA0513)
- ZNF10 (zinc finger protein 10)
- ACSBG1 (acyl-CoA synthetase bubblegum family member 1)
- CYLD (CYLD lysine 63 deubiquitinase)
- CDC42EP3 (CDC42 effector protein 3)
- RASGRP2 (RAS guanyl releasing protein 2)
- GTF2B (general transcription factor IIB)
- ULBP2 (UL16 binding protein 2)
- ZDHHC11 (zDHHC palmitoyltransferase 11)
- OASL (2'-5'-oligoadenylate synthetase like)
- CDKN2D (cyclin dependent kinase inhibitor 2D)
- SYT11 (synaptotagmin 11)
- CXADR (CXADR cell adhesion molecule)
- CLGN (calmegin)
- LIMA1 (LIM domain and actin binding 1)
- ST3GAL5 (ST3 beta-galactoside alpha-2,3-sialyltransferase 5)
- CA5B (carbonic anhydrase 5B)
- STON1 (stonin 1)
- SIRT4 (sirtuin 4)
- PADI3 (peptidyl arginine deiminase 3)
- PLCD1 (phospholipase C delta 1)
- DNAJC6 (DnaJ heat shock protein family (Hsp40) member C6)
- SERPINB5 (serpin family B member 5)
- RGS2 (regulator of G protein signaling 2)
- DHRS2 (dehydrogenase/reductase 2)
- IFIT1 (interferon induced protein with tetratricopeptide repeats 1)
- GLS (glutaminase)
- TRIM2 (tripartite motif containing 2)
- STK17A (serine/threonine kinase 17a)
- SLC17A7 (solute carrier family 17 member 7)
- EGR1 (early growth response 1)
- HEY1 (hes related family bHLH transcription factor with YRPW motif 1)
- GABARAPL1 (GABA type A receptor associated protein like 1)
- NME5 (NME/NM23 family member 5)
- RGL1 (ral guanine nucleotide dissociation stimulator like 1)
- RNASE4 (ribonuclease A family member 4)
- KIF21B (kinesin family member 21B)
- PIK3CD (phosphatidylinositol-4,5-bisphosphate 3-kinase catalytic subunit delta)
- SYNE3 (spectrin repeat containing nuclear envelope family member 3)
- PKNOX2 (PBX/knotted 1 homeobox 2)
- PRPH (peripherin)
- DNAJB4 (DnaJ heat shock protein family (Hsp40) member B4)
- MAP1B (microtubule associated protein 1B)
- SELENOP (selenoprotein P)
- DNAJC12 (DnaJ heat shock protein family (Hsp40) member C12)
- NME7 (NME/NM23 family member 7)
- STXBP1 (syntaxin binding protein 1)
- PCDH9 (protocadherin 9)
- CORO1A (coronin 1A)
- ELOVL4 (ELOVL fatty acid elongase 4)
- IL21R (interleukin 21 receptor)
- GRAMD1C (GRAM domain containing 1C)
- CCDC28A (coiled-coil domain containing 28A)
- MMD (monocyte to macrophage differentiation associated)
- RUNDC3B (RUN domain containing 3B)
- SERPINI1 (serpin family I member 1)
- TMSB15A (thymosin beta 15A)
- TXNIP (thioredoxin interacting protein)
- TENT5C (terminal nucleotidyltransferase 5C)
- FKBP1B (FKBP prolyl isomerase 1B)
- SERPINB9 (serpin family B member 9)
- LYST (lysosomal trafficking regulator)
- HSPA2 (heat shock protein family A (Hsp70) member 2)
- GEM (GTP binding protein overexpressed in skeletal muscle)
- NPC1 (NPC intracellular cholesterol transporter 1)
- RTN2 (reticulon 2)
- TUFT1 (tuftelin 1)
- ADM (adrenomedullin)
- FYN (FYN proto-oncogene, Src family tyrosine kinase)
- GLRX (glutaredoxin)
- SH3GL3 (SH3 domain containing GRB2 like 3, endophilin A3)
- CSRP2 (cysteine and glycine rich protein 2)
- MAPRE2 (microtubule associated protein RP/EB family member 2)
- CYP46A1 (cytochrome P450 family 46 subfamily A member 1)
- STARD5 (StAR related lipid transfer domain containing 5)
- EFNA3 (ephrin A3)
- SORBS1 (sorbin and SH3 domain containing 1)
- AHNAK2 (AHNAK nucleoprotein 2)
- TBXA2R (thromboxane A2 receptor)
- NUP62CL (nucleoporin 62 C-terminal like)

Decreased expression (100):
- ACKR3 (atypical chemokine receptor 3)
- ACVR2B (activin A receptor type 2B)
- ADNP (activity dependent neuroprotector homeobox)
- ADRA2C (adrenoceptor alpha 2C)
- AKAP8 (A-kinase anchoring protein 8)
- AMIGO2 (adhesion molecule with Ig like domain 2)
- AP5S1 (adaptor related protein complex 5 subunit sigma 1)
- BRINP3 (BMP/retinoic acid inducible neural specific 3)
- CALHM2 (calcium homeostasis modulator family member 2)
- CASD1 (CAS1 domain sialic acid O acetyltransferase 1)
- CBFA2T3 (CBFA2/RUNX1 partner transcriptional co-repressor 3)
- CCND1 (cyclin D1)
- CCNO (cyclin O)
- COA7 (cytochrome c oxidase assembly factor 7)
- COIL (coilin)
- CTAGE9 (CTAGE family member 9)
- CTCF (CCCTC-binding factor)
- CXCL12 (C-X-C motif chemokine ligand 12)
- CYP26A1 (cytochrome P450 family 26 subfamily A member 1)
- DKK1 (dickkopf Wnt signaling pathway inhibitor 1)
- DNAJC7 (DnaJ heat shock protein family (Hsp40) member C7)
- DOLPP1 (dolichyldiphosphatase 1)
- EFNA1 (ephrin A1)
- EGR3 (early growth response 3)
- EOGT (EGF domain specific O-linked N-acetylglucosamine transferase)
- FAM30A (family with sequence similarity 30 member A)
- FJX1 (four-jointed box kinase 1)
- FOXA1 (forkhead box A1)
- FOXC1 (forkhead box C1)
- GABPB1 (GA binding protein transcription factor subunit beta 1)
- GATA3 (GATA binding protein 3)
- GMEB1 (glucocorticoid modulatory element binding protein 1)
- GPR87 (G protein-coupled receptor 87)
- GTF2I (general transcription factor IIi)
- GTF2IRD1 (GTF2I repeat domain containing 1)
- HOXC11 (homeobox C11)
- IL15RA (interleukin 15 receptor subunit alpha)
- INHBB (inhibin subunit beta B)
- IRS1 (insulin receptor substrate 1)
- IRX5 (iroquois homeobox 5)
- KAT2A (lysine acetyltransferase 2A)
- KCNJ3 (potassium inwardly rectifying channel subfamily J member 3)
- KCTD15 (potassium channel tetramerization domain containing 15)
- KEAP1 (kelch like ECH associated protein 1)
- KMT5B (lysine methyltransferase 5B)
- LRP3 (LDL receptor related protein 3)
- LRRC61 (leucine rich repeat containing 61)
- LY6D (lymphocyte antigen 6 family member D)
- LY6G5C (lymphocyte antigen 6 family member G5C)
- MCM9 (minichromosome maintenance 9 homologous recombination repair factor)
- MEPCE (methylphosphate capping enzyme)
- METTL16 (methyltransferase 16, RNA N6-adenosine)
- MSL1 (MSL complex subunit 1)
- MYC (MYC proto-oncogene, bHLH transcription factor)
- NFKB1 (nuclear factor kappa B subunit 1)
- NME6 (NME/NM23 nucleoside diphosphate kinase 6)
- NPY1R (neuropeptide Y receptor Y1)
- NPY5R (neuropeptide Y receptor Y5)
- NRIP1 (nuclear receptor interacting protein 1)
- NSMAF (neutral sphingomyelinase activation associated factor)
- NUAK1 (NUAK family kinase 1)
- P2RY6 (pyrimidinergic receptor P2Y6)
- PHLDA3 (pleckstrin homology like domain family A member 3)
- PLK1 (polo like kinase 1)
- POGK (pogo transposable element derived with KRAB domain)
- PPAN (peter pan homolog)
- PRR15L (proline rich 15 like)
- RASGRP1 (RAS guanyl releasing protein 1)
- RBM23 (RNA binding motif protein 23)
- RIPPLY3 (ripply transcriptional repressor 3)
- SFMBT1 (Scm like with four mbt domains 1)
- SLC25A15 (solute carrier family 25 member 15)
- SLC29A2 (solute carrier family 29 member 2)
- SLC6A14 (solute carrier family 6 member 14)
- SMG9 (SMG9 nonsense mediated mRNA decay factor)
- SNHG20 (small nucleolar RNA host gene 20)
- SOX12 (SRY-box transcription factor 12)
- SREK1 (splicing regulatory glutamic acid and lysine rich protein 1)
- SRSF4 (serine and arginine rich splicing factor 4)
- STC2 (stanniocalcin 2)
- TLCD3A (TLC domain containing 3A)
- TMEM268 (transmembrane protein 268)
- TNS3 (tensin 3)
- TOR3A (torsin family 3 member A)
- TRIB3 (tribbles pseudokinase 3)
- TRIM8 (tripartite motif containing 8)
- TSKU (tsukushi, small leucine rich proteoglycan)
- TSSC4 (tumor suppressing subtransferable candidate 4)
- UBXN8 (UBX domain protein 8)
- XBP1 (X-box binding protein 1)
- YAP1 (Yes1 associated transcriptional regulator)
- YJU2 (YJU2 splicing factor homolog)
- ZBED1 (zinc finger BED-type containing 1)
- ZC3H4 (zinc finger CCCH-type containing 4)
- ZFHX3 (zinc finger homeobox 3)
- ZHX2 (zinc fingers and homeoboxes 2)
- ZIC1 (Zic family zinc finger 1)
- ZNF573 (zinc finger protein 573)
- ZNF692 (zinc finger protein 692)
- ZNHIT2 (zinc finger HIT-type containing 2)

Gene set: trichostatin A-3312
